# Cisplatin-0.5 mg/kg in Saline-Rat-Kidney-28d

Organism: Rattus norvegicus
Source: Enrichr library DrugMatrix
Set type: genes differentially expressed in rat or human cells and tissues after a compound
Resource: https://ntp.niehs.nih.gov/drugmatrix/

Up-regulated or higher (330):
Abcb6, Abi1, Acbd3, Acta2, Adam15, Adamts1, Adora3, Adsl, Adss2, Agrn, Agxt2, Akt1, Alx1, Anxa5, Ap2m1, Apoe, Arap1, Arf4, Arf5, Arhgdib, Arl6ip5, Atp1b3, Atp5f1d, Atp5mc2, Bgn,
Bloc1s2, Brpf1, Bsg, Btf3, Bzw1, C17h6orf62-ps1, C1qa, C1qb, C1qc, Calm2, Canx, Capg, Cavin1, Cavin3, Ccdc80, Ccl5, Ccl6, Ccng1, Cd44, Cd48, Cd53, Cd63, Cd74, Cdc42, Cdc42bpb,
Cdc50a, Cdca8, Cdkn1a, Cdkn1c, Cfl1, Clcnka, Cldn3, Clu, Cmss1, Col12a1, Col18a1, Col2a1, Col4a1, Col4a5, Col6a1, Col6a3, Commd8, Comt, Copa, Cp, Cpd, Cpt1a, Cs, Csrp1, Cstb,
Ctsc, Ctsd, Ctsl, Ctss, Cxcl10, Cxcl11, Cxcl16, Cxcl9, Cxxc5, Cyp2e1, Cyp4a8, Dcn, Ddx1, Dek, Dennd5a, Dhx38, Dnpep, Dstn, Eef1b2, Eef1g, Ei24, Eif2s1, Eif3g, Eif4a1, Eln,
Emc10, Epcam, Ephx1, Fads1, Fat1, Fblim1, Fbln5, Fem1b, Fgl2, Fhl2, Fkbp1a, Flna, Fnbp4, G0s2, Gabarap, Gars1, Gda, Gdi2, Gga3, Gja1, Glod5, Glul, Gpnmb, Gpx2, Gstm1,
Gstp1, Gstt3, Havcr1, Hdac1, Hmgn1, Hmgn3, Hnrnpa1, Hnrnpk, Hnrnpm, Hprt1, Id3, Irf1, Irf7, Itgb1, Itm2c, Ivns1abp, Kctd6, Pnp, Lamp1, Lcn2, Ldha, Ldhal1, Lgals3, Lgals3bp, Litaf,
LOC100910973, Loxl1, Lrpap1, Lsm14a, Ltbp4, Lyz2, Maf1, Map2k1, Map3k12, Marcksl1, Mat2b, Mgmt, Mgp, Mgst1, Mrfap1, Mxd4, Myadm, Myh9, Ndrg1, Nedd4, Nfe2l2, Cbfb, Nid2, Ninj1, Nisch,
Nlgn2, Npc2, Npm1, Nr2f2, Ostf1, P4hb, Pabir1, Pacc1, Palm2akap2, Pcolce, Pdia3, Pdk2, Pecr, Pef1, Pgk1, Phb2, Picalm, Plac8, Plau, Plec, Plekhb2, Plet1, Plk2, Plpp2, Pmvk,
Pnrc2, Pon2, Ppp1cc, Ppp1r18, Ppp2r1b, Prdx1, Prdx2, Psma1, Psmb10, Psmb7, Psme1, Psme2, Ptger3, Pttg1ip, Rab11a, Rab11b, Rab5if, Rack1, Rangrf, Rarres2, Rassf5, Rb1, Rbbp7, Retsat, RGD1561181,
Rhoc, Rhog, Rnf10, Rnps1, Rpl10, Rpl10a, Rpl12, Rpl23, Rpl32, Rpl39, Rpl6, Rps10, Rps11, Rps15, Rps19, Rps20, Rps3a, Rps6, Rps8, Rpsa, Rrp1, RT1-Da, RT1-DMb, S100a16, S100a4,
Sae1, Samm50, Sdcbp, Sec11a, Sec23b, Selenof, Selenow, Septin4, Serpina3n, Serping1, Sert1, Sf3b2, Sh3bgrl3, Shisa5, Slc25a10, Slc2a2, Slc34a2, Slc38a2, Slc48a1, Slpi, Smad5, Smim14, Snn, Snrpel1, Sostdc1,
Sparc, Spon1, Spp1, Sptbn1, Srsf11, Srsf5, Ssr2, Stat3, Stk10, Stmn1, Sulf2, Tagln, Tagln2, Tes, Tgif1, Tgm2, Tln1, Tmbim6, Tmed10, Tmed2, Tmem176a, Tmem252, Tmem43, Tmem50a, Tmem80,
Tnc, Tnfrsf12a, Tpm2, Tpm4, Tprg1l, Trim28, Trio, Trir, Tsc22d1, Tspan3, Tspan8, Tuba1b, Tubb4b, Tubb5, Txnip, Tyrobp, Urgcp, Urm1, Uso1, Vim, Vmp1, Vps25, Wars1, Wipf1, Wls,
Ybx1, Ywhah, Zfp36l1, Zfp36l2, Zfp644

Down-regulated or lower (270):
Vdac2 Slc7a12 Igsf11 Ndufb11 Plpbp Umod Mccc1 Marchf6 Slco1a8 Pmpca Ephx2 Urod Tmem150a S100a1 Tff3 Rbpms2 Slco1a1 Prlr Gnmt Abhd14a Mrps7 Papss2 Hbs1l Grpel1 Gsta2
Acat1 Nipsnap1 Fbp1 Inmt Pias2 Fahd1 Ggh Mrpl16 Crym Pcca Etnk1 Pah Atp5f1a Ndufb7 LOC494529 Acadl Bri3 Grhpr Tmem256 Scnm1 Pdcd7 Ppp1r1b Lhpp Ppp1r1a Sod1
Ftcd Aifm1 Bpnt1 Ankrd42 Phlda3 Plpp3 Defb1 Dab2ip Slc29a3 Hnmt Usp2 Decr1 Kifc1 Fahd2a Hspa5 Txn1 Acy1 Amfr Enpep Atrnl1 Akr1a1 Psat1 Kgd4 Coq7 Msrb1
Sult1c2a Nit2 Naxe Tcea3 Mrpl28 Clpx Pcyt1a Eci3 Macrod1 Cmbl Hacl1 Klk1b3 Cwc27 Cox7b Ndufb8 Msantd4 C18h18orf32 LOC103690178 Chmp5 Gclc Dram2 Uqcrh Gng13 Iah1 Sult1a1
Slc25a30 Rida Cpt1b Anpep Hadhb Alad Xylb Nat8f3 Apoo Slc19a1 Ndufs2 Tst Mpc1 Pyroxd2 Ldhb Kank1 Gpx3 Aspg Cryz Gbe1 Prodh2 Atp5f1c Acaa1b Cdo1 Klc1
Vegfa PTHR1 Slc22a12 Fmc1 Acaa2 Ankrd13c Ahcy Ivd Tmlhe Auh Bkgd St3gal6 Mfn2 Nlrp6 Gss Hadh Slc2a5 Herpud1 Sdhb Cryab Mtarc2 Dpp7 Cmpk1 Klf15 Fxyd2
Slc6a18 Hspa8 Gamt Ehhadh Tceal9 Dpp4 Dcxr Uty Egf Galnt11 Klf9 Upb1 Mdh2 Ufsp2 Ndufv2 Cdhr5 Rab29 Nr1h4 L3hypdh Hspe1 Ncbp1 G6pc1 Ndufb5 Mrps35 Dao
Cycs Spp2 Atp5mf Rin2 Adhfe1 Atp6v1a Ldhd Bdh2 Cbs Khk Oplah Igfbp3 Cisd3 Rraga Igfbp5 Pxmp4 Acadm Slc3a1 Slc22a2 Atp5mc1 Ptcd3 Gadd45a Kmo Cltrn Apcs
RGD1564906 Aspa Acsm2 Dio1 Acadvl Haao H1f0 Clp1 Aadat Abhd17c Cpeb4 Vdac3 Ddc Bmal1 Ethe1 Furin Calml4 Cndp1 Ndufa5 Prss8 Kiaa1191 Thnsl2 Mpst Fn3k Tgoln2
Ipmk Akr7a3 Glyatl2 Pex13 Gclm Pxmp2 Stt3b Tpcn1 Slc25a25 Gc Espn Cela1 Prpf6 Fbxo9 Cth Acss2 Eef2 Nit1 Mcee Cyb5a Gsta3 Selenop Timm21 Bckdhb Fmo1
Aldh6a1 Lrp2 Odc1 Etfb LOC690109 Mif Slc39a8 Mdh1 Esd Slc17a5 Ndufs7 Luc7l2 Bola1 Osgin1 Upf3b Pbld1 Ndufaf8 Ndufa3 Pccb Sat2
